Organism: Homo sapiens
Source: Harmonizome dataset LINCS L1000 CMAP CRISPR Knockout Consensus Signatures
Set type: gene perturbation
Association: gene-gene associations by differential expression of gene A following perturbation of gene B
Measurement: gene expression by L1000 assay

Increased expression (249):
SERPINF1, CPVL, DPYD, GATM, CD99, PLN, CRYBG1, ALDH1A2, FABP7, SET, ABHD6, TMEM38B, ADH1B, TSPAN8, FGL2, POLE2, MS4A6A, SKIC8, S100A7, PDLIM3, ADH5, STEAP1, LTF, MREG, IARS2,
KMO, NUSAP1, CNIH1, GAS1, RNF130, TSPAN7, TSPAN6, TPM4, F12, ITGA4, MMP12, NELL1, HMGB2, PXMP2, KYNU, ENPP2, RGS10, ANXA6, LGALS2, NHS, PALLD, HSD11B1, S100A9, TGFBI, PLEKHF2,
ANKS1B, CLDN8, RFC2, SLC1A3, RSL24D1, MDFIC, CTSK, SPTSSA, PITX1, SLC1A1, MSMO1, STAP2, CALD1, NOTCH3, CLEC4A, ITM2A, SATB2, UBE2J1, GUCY1A1, SPARCL1, FGR, COMMD10, COPS7A, RAB25, SELL,
HSD11B2, HIPK1, LY86, REG3A, PLA2G2A, TRIB2, LY6D, TFPI, ACOX2, RRAGD, PEX2, DIO1, CD200, CDCA4, CCNA2, ADORA2B, UQCRC2, KCTD12, COL6A3, SNAI2, DRC9, NRN1, CHN2, MAT2B, ESD,
SDC2, PRC1, CD36, SELENOT, KLK11, SEC23A, MAN1A1, CA2, S100A8, F2RL1, PLEK2, CD1E, H1-10, S100A14, CCNE2, TMEM14B, COPS2, SLC5A6, CDKN3, IRF8, SHQ1, COXFA4L2, DCK, PSMD6, CALHM2,
CLMN, AIF1, CNOT8, MAP2K6, TMPO, ATP1A1, TFRC, NPM1, BCL11B, EIF4B, RMI1, RRM2, MS4A4A, PRKCQ, AK4, PPA2, S100A2, STARD13, NKX3-1, PGAM1, ACSS3, TMX1, CETN2, RNASE6, LZTFL1,
TCF21, GSTO1, GUCY1B1, DES, CXCL12, LMNB1, AMD1, SRPX, IGSF6, IQGAP2, NAAA, SPATS2L, C1QTNF3, FXYD3, ATXN1, ALDH1A3, B3GNT2, EMX2, CSTA, SUMO3, RPL35, PRR7, ARPC5, MYCL, ADA,
RARRES1, AP1S2, GREM1, CEACAM6, CGRRF1, ABHD10, KIFAP3, MEIS1, REG1A, PGK1, DCXR, TNC, H2AZ1, ACAT2, DAAM1, AQP9, AGR2, SDHD, SPCS1, CRIP2, RPL14, RIOX2, FBXW2, PBK, KLF10,
COPS4, ECI2, SRP72, ANG, PJA2, MAB21L2, ME2, ATP5F1C, RAB4A, MPP1, SRP9, HPF1, CRYL1, FERMT2, UNG, P2RY14, PPP3CB, GPM6A, BNIP3L, DMAC2L, NDUFC1, KCNJ8, GCH1, ATAD2, HOXC6,
IDH2, ZBTB18, ENO2, IL1RN, CD300A, LYPLA1, FMO3, SQLE, CD2, ABCG2, UBE2E1, AP3S1, FAM162A, B4GALT6, CNBP, DNTT, CCNB1, GPHN, SERPINA3, ODAM, LAGE3, COL10A1, DCUN1D4, KRT10

Decreased expression (249):
TXNDC9, SNAP25, UCHL1, TFPI2, MT1X, NNMT, EIF5B, KRT7, NAV2, PEG10, IFI6, RRBP1, NEFH, KCNJ16, HSPA1A, GOLGA8A, PFKFB3, FADS3, ANKRD11, BRD4, MET, TIMP1, NEFM, CHP1, KRT18,
PLAAT3, PXDN, TRIB3, GAB2, RBPMS, MT1M, KRT14, EPS8L2, MT1E, BST2, SLC75A1, AKR1B1, LIMCH1, MT1F, UCP2, UBAP2, GRIA2, SIRT3, ARNT2, HMOX1, SDC4, DLK1, CHAC1, MMP2, CTSA,
PYGB, TALDO1, NTRK2, ITPR3, OXTR, KRT17, SKIC2, MT1HL1, FOXO1, CD151, MBOAT7, TSPO, MICAL2, ASNS, GPRC5B, CXCL8, DCLK1, PGGHG, MSLN, TXLNA, FBN2, TRIM22, POU2AF1, TPP1, BEX1,
DNAJA3, CLU, SLC38A1, ARG2, FRS2, MT1H, FBXW12, DDIT3, ATP9A, KCNK12, QSOX1, SPOCK1, LMO3, SH3BGRL3, SEMA5A, CDKN1A, MNT, CTBP2, BGN, LGR4, ZNF160, S100A11, PLIN2, PPFIA1, NBPF10,
PKP4, DOCK9, USP47, FNDC3B, ISYNA1, TAC1, FGFR1, TUBB2B, EIF5A, PLEKHM1, GARS1, MDM2, KCNK3, STIP1, VPREB3, MGLL, XPNPEP1, NEAT1, CD79B, CD81, STK39, BCAS1, SLC7A1, BMP2, KAZN,
WSB1, TUBA4A, ZNF587, SLC7A5, RIC8A, TNFRSF10B, FOLR1, GAREM1, LY6E, ALOX5, QPCT, KEAP1, LONP1, MEG3, LAMP1, ACADVL, CPT1A, HTATIP2, GSTP1, ARPC1B, ELOVL1, CPNE1, ARMCX3, TTC39A, CBS,
CD55, ELANE, EGR1, NCDN, GABARAPL1, GOLGB1, IRS2, MYO6, PPFIBP2, ABCC10, COL4A3, KIF1A, NLRP2, GNA11, IGF1R, MXRA7, RRAGC, MEF2C, SCRIB, CACNA2D2, COPG1, TCEAL9, ZMYND8, FTH1, ARMCX2,
CHMP4A, MAP4K4, AZU1, SCAND1, STK25, RND3, AP2A2, VTCN1, ARHGEF2, PLCB4, ARMCX6, COL16A1, ATP8B1, SPAG16, NPC1, ITGA3, ECE1, NUDC, MGRN1, TBL1X, DNAJC6, TUFT1, RET, WEE1, PLXND1,
NR4A1, SMARCC2, TNK2, CCDC92, SLC52A2, PMM2, RRAS2, CYP4B1, TCTA, PAX5, NRIP3, SPATA20, XYLT1, CLC, CRIM1, ATP1A2, COL9A2, SGK1, DLGAP4, GBA1LP, COL2A1, SLPI, MAP1B, PPIG, MTCL1,
DYNC1LI2, PON2, ZNF721, ZBTB16, CD9, CDKN1C, SLC34A2, RPS27L, CDK2AP2, ZNF611, RBCK1, SPG7, STC2, MICAL1, LEPROT, IGF2R, CYP1B1, CD320, ATG2A, AP5Z1, KRAS, LRPAP1, PSMD13, PLXNA1

Gene list: ACADM
acyl-CoA dehydrogenase, C-4 to C-12 straight chain. This gene encodes the medium-chain specific (C4 to C12 straight chain) acyl-Coenzyme A dehydrogenase. The homotetramer enzyme catalyzes the initial step of the mitochondrial fatty acid beta-oxidation pathway. Defects in this gene cause medium-chain acyl-CoA dehydrogenase deficiency, a disease characterized by hepatic dysfunction, fasting hypoglycemia, and encephalopathy, which can result in infantile death. Alternatively spliced transcript variants encoding different isoforms have been found for this gene. [provided by RefSeq, Jul 2008] (NCBI Entrez Gene Database, 34)
Link: https://ncbi.nlm.nih.gov/gene/34
